Organism: Homo sapiens
Source: Harmonizome dataset Carcinogenome Chemical Perturbation Carcinogenicity Signatures
Set type: small molecule perturbation
Association: gene-small molecule perturbation associations by differential expression of gene following small molecule perturbation
Measurement: gene expression by L1000 assay

Increased expression (44):
- HERC6 (HECT and RLD domain containing E3 ubiquitin protein ligase family member 6)
- DENND2D (DENN domain containing 2D)
- CASP2 (caspase 2)
- ZNF589 (zinc finger protein 589)
- XPNPEP1 (X-prolyl aminopeptidase 1)
- EVL (Enah/Vasp-like)
- DYNLT3 (dynein light chain Tctex-type 3)
- LOC122526780 (uncharacterized LOC122526780)
- PNKP (polynucleotide kinase 3'-phosphatase)
- IDE (insulin degrading enzyme)
- IFIT1 (interferon induced protein with tetratricopeptide repeats 1)
- MINDY1 (MINDY lysine 48 deubiquitinase 1)
- TXNL4B (thioredoxin like 4B)
- KLHL9 (kelch like family member 9)
- RRS1 (regulator of ribosome synthesis 1)
- ADGRG1 (adhesion G protein-coupled receptor G1)
- FZD7 (frizzled class receptor 7)
- CCNF (cyclin F)
- GPATCH8 (G-patch domain containing 8)
- TIAM1 (TIAM Rac1 associated GEF 1)
- IFI44L (interferon induced protein 44 like)
- DDX42 (DEAD-box helicase 42)
- JADE2 (jade family PHD finger 2)
- MAST2 (microtubule associated serine/threonine kinase 2)
- CHN1 (chimerin 1)
- OAS3 (2'-5'-oligoadenylate synthetase 3)
- USP18 (ubiquitin specific peptidase 18)
- TIMM22 (translocase of inner mitochondrial membrane 22)
- HSPA8 (heat shock protein family A (Hsp70) member 8)
- ISG15 (ISG15 ubiquitin like modifier)
- PTK2 (protein tyrosine kinase 2)
- OAS2 (2'-5'-oligoadenylate synthetase 2)
- ERAP2 (endoplasmic reticulum aminopeptidase 2)
- DDX60 (DExD/H-box helicase 60)
- IFI6 (interferon alpha inducible protein 6)
- NMU (neuromedin U)
- RSAD2 (radical S-adenosyl methionine domain containing 2)
- IFI44 (interferon induced protein 44)
- IFI35 (interferon induced protein 35)
- RIGI (RNA sensor RIG-I)
- DCBLD2 (discoidin, CUB and LCCL domain containing 2)
- OAS1 (2'-5'-oligoadenylate synthetase 1)
- ANKRD36C (ankyrin repeat domain 36C)
- SSR3 (signal sequence receptor subunit 3)

Decreased expression (34):
ZNF586, LDHD, CCNB2, CNDP2, UGDH, HAT1, GLOD4, B4GAT1, ITGAE, NRIP1, CHMP4B, POLR2I, CD58, DNAJA3, DNM1L, CCDC86, OXA1L, WASHC4, SLC35F2, SQSTM1, ERBB2, TM9SF2, LSM5, HMGCS1, NMRK2,
TBX2, ARL2, ZMIZ1, MAG, ROM1, TMEM147, TCTN1, SESN1, VAMP7

Gene set: CRCGN010_HEPG2_24H:B05
DMSO perturbation at 24 h in HEPG2 (Carcinogenome)
